# apratoxin A 6326668 human GSE2742 sample 3068

Organism: Homo sapiens
Source: Enrichr library Drug Perturbations from GEO
Set type: genes differentially expressed after treatment with a drug or compound
Resource: http://www.ncbi.nlm.nih.gov/geo/

Up-regulated or higher (389):
AAMP AARS1 AATF ABHD2 ACADVL ACTB ACTG1 ACTR3 AGR2 AHSA1 AKR1B10 AKR1C1 AKR1C2 ALDH2 ALDOA AMIGO2 ANXA1 ANXA5 ANXA7 AP2B1 AP2M1 APEH APLP2 ARF1 ARL5A
ARPC1A ASF1B ASNS ATF4 ATP1A1 ATP5F1B ATP5PB ATP6AP1 ATP6V0B BAG3 BANF1 BCAP31 BIRC2 BLCAP BLOC1S5 BMP4 BRMS1 BUD23 BZW2 C1QBP CANX CAPNS1 CAPRIN1 CARS1 CBFB
CCNB2 CCT3 CCT4 CCT7 CD63 CD81 CD9 CDC123 CDH1 CDIPT CDK4 CEBPB CERS2 CFL1 CKS1B CKS2 CLDN4 CNIH1 COX5A COX6B1 COX7B CPNE1 CSNK2B CSRP1 CTNNA1
CTSH CYBA CYFIP1 CYP1A1 CYP1B1 CYRIB DAP DBNDD2 DCTPP1 DDIT4 DDOST DDX39A DERL1 DHCR24 DHCR7 DLD DNAJA1 DNAJB1 DSG2 DSP EEF1G EEF2 EFR3A EI24 EIF1
EIF3B EIF3CL EIF3F EIF4A1 EIF4G2 EIF4H EIF6 ELAVL1 ELOVL1 EMC7 ENO1 EPHA2 EPHX1 ESYT1 EWSR1 FAM168B FAT1 FKBP1A FOXA1 FOXM1 FTH1 FTH1P5 GANAB GAPDH GARS1
GCLC GCLM GDE1 GDF15 GFPT1 GNB1 GNB2 GNG5 GOLPH3 GORASP2 GPI GPRC5A GPX1 GSN GSTP1 HDGF HEXB HIF1A HLA-A HLA-B HLA-C HLA-E HMGA1 HMGN1 HMOX1
HNRNPA1P10 HNRNPL HNRNPR HPRT1 HSD17B12 HSP90AA1 HSP90AB1 HSPA1A HSPA1B HSPA4L HSPA8 HSPA9 HSPB1 HSPH1 HYOU1 IARS1 IFRD1 IGFBP6 IMPA2 IRF3 ITPRID2 JUP KDELR1 KDELR2 KRT18
KRT19 KRT8 LAMB3 LARP1 LASP1 LGALS4 LMBRD1 LRRC59 LRRC8D LSR LY6E MACROH2A1 MAD2L1 MALL MARS1 MAT2B MAZ MCCC2 MCM2 MCM3 MCM7 MET MIF MISP MORF4L2
MPDU1 MRPL11 MRPL13 MRPL18 MRTO4 MSN MTCH1 MTCH2 MTHFD2 MYH9 NARS1 NBPF10 NDUFA13 NDUFAB1 NDUFC2 NDUFV1 NELFCD NHERF1 NOMO2 NONO NPTN NRDC NUCLEOLIN NUDC NUP153
OAZ1 ODC1 OIP5 P4HB PABPC1 PABPC3 PABPC4 PARK7 PDIA6 PDLIM1 PERP PFN1 PGAM1 PGD PGRMC1 PHB2 PIGT PIH1D1 PITRM1 PKM PLEKHB2 PLS3 POLR2I POM121C PPDPF
PPL PPP1CA PPP1CC PPP2CA PPP2R1A PPP4C PRDX6 PRELP PRKAR1A PRKCSH PRMT1 PRNP PRR13 PRRC1 PSAP PSAT1 PSMA3 PSMC3 PSMC4 PSME3 PTK2 PTPRK PTTG1 PTTG1IP PYGB
QARS RAB1B RAP1B RBCK1 RHOA RHOC RIC8A RNF139 RNH1 RPL13A RPL3 RPL8 RPN1 RPS14P3 RPS19 RPS9 RPSA RRM2 RTN3 RUVBL2 SARS1 SDCBP SEC61A1 SEH1L SEPTIN2
SERF2 SERINC1 SERINC5 SHMT2 SLBP SLC12A7 SLC1A5 SLC25A3 SLC25A6 SLC2A1 SLC38A2 SLC3A2 SLC44A4 SLC7A1 SLC7A11 SLC7A5 SND1 SORD SPINT2 SPTLC1 SRP9 ST13 STARD7 STIP1 STK24
STRAP TAGLN2 TALDO1 TARS1 TBCA TECR TES TFG TGIF1 TKT TM9SF2 TM9SF3 TMBIM6 TMED2 TMEM14A TMSB10 TNS2 TOMM20 TPD52L2 TRAM1 TRAP1 TRIB1 TRIB3 TRIM16 TRIM28
TRMT5 TSC22D1 TSG101 TSPAN13 TSPAN3 TTC17 TUBA1C TUBB TXNL1 TXNRD1 UBA1 UBB UBC UBE2D3 UBE2E3 UBE2K UBE3C UGDH UGT1A10 UGT1A4 UQCRC1 UTP11 VAMP7 VAPA VCP
VDAC2 VIL1 VOPP1 WDR1 XBP1 XPO1 XPOT YES1 YME1L1 YWHAE YWHAQ YWHAZ ZMPSTE24 ZNF207

Down-regulated or lower (211):
HMGN2, RPL32, CACNG5, H1-3, CD82, MMP7, CTCFL, TYMS, ZNF611, NDUFB2, SNRPB, RPL10A, ANXA2P2, RAC1, PPP1R14B, MANF, RTRAF, RPS17, CD6, RPL24, RPS13, RPL28, PITPNB, CDKN3, SNRPD1,
RPL26, CDK8, CLIC1, RPS3, RPL21P28, PTMA, EEF1B2, RPS23, NPM1, TNFRSF12A, RPL4, MRPL57, SUMO2, RPL27A, ALDH1A1, RPL36AL, RPS6, SNRPD2, RPS27L, ATP5F1C, RPL39, TOMM7, MIR1244-3, RPS27, HSPA5,
IRAK1, RPS14, RPL6, CD24, TSPAN8, S100A11, RPL37A, RPS15A, FTL, MCTS1, RPS4X, RPS7, TARDBP, HRAS, PPIA, ADPGK, TOMM6, RPS26, CCT2, CYCS, PSMA4, LYPLA2, PSMA1, NACA4P, TPT1,
RPS25, ATP5PD, NACA, DBI, NDUFV2, PSMA7, TUBB4B, PFDN5, UQCRH, SLC25A5, NME1-NME2, SRSF2, GTF3A, NANS, EEF1A2, RPS21, SNRPF, RPL38, UGP2, RPL5, RPL18, SEM1, RPL37, UBE2Q1, RPS16,
HAUS2, RPLP1, HNRNPA1L2, ARPC1B, AURKC, RAN, GNAS, EIF3H, ATP5ME, SSBP1, EPCAM, RPS20, COX7C, RPLP0, EIF3D, EEF1A1, RPL19, RPL7, RPS3A, ATP5MG, RPL17, CAPZA1, ARPC5L, RPS27A, MBTD1,
UQCR10, TAF10, RPL7A, S100A10, RPS24, ATP5MC3, RPL21, RPL34, PLCD1, YWHAB, MRPL17, UQCRB, SNRPG, ANXA4, DDX5, PHC2, SIGLEC5, ATP5F1E, UBE2V2, RPL23, COX6A1, RPL23A, CALM2, RPLP2, DNAJC2,
RLIM, SFN, PTMAP5, RPS12, NUCKS1, RPL41, MRPS35, NDUFA1, NFE2L1, RRS1, MYL12B, GIPC1, COX6C, SET, RPL15, RPL22, AURKAIP1, HINT1, TMEM126B, RPL13, RPL9, PODXL, POLR1D, SLIRP, CBX3,
RPL35, EIF3K, EEF1A1P9, PSMD12, NDUFB6, MT2A, SH3D19, APOC3, RPS8, TMED9, SNRPD3, RPL30, S100P, ATP5F1A, EIF3L, CCL15-CCL14, RPS2, FABP5, RPS5, H4C3, DYNLT1, NOP56, SRM, UBE2E1, MT1E,
TIMM8B, RPS28, PSMC2, LYZ, SNRNP70, RPL36A, RPL12, MZT2A, TMSB4X, MRPL33, RPL36

Study: GSE2742
